Dimethyl fumarate_BT-474
Homo sapiens, Harmonizome dataset Tahoe Therapeutics Tahoe 100M Perturbation Atlas

Dimethyl fumarate perturbation in BT-474 cell line (Tahoe Therapeutics)

Set type: drug perturbation
Association: gene-drug perturbation associations by differential expression of gene following drug perturbation
Measurement: gene expression by RNA-seq

Increased expression (100):
VMP1, ACTG1, LASP1, MYH9, LPP, CLTC, ZMYND8, SMYD3, ASPH, KMT2C, MCL1, KRT8, ERBB2, FBXL20, HMGCS1, CEP250, AGAP1, SRCIN1, PTK2, YAP1, PIP4K2B, HSP90AB1, IGFBP5, DTNA, SBF2,
ITGA3, BZW1, PTPRK, RPL19, DSPP, RIMS2, PATJ, ENO1, RAD51B, ATP8B1, CTNNA1, YWHAZ, TRIO, PRRC2B, PARP14, PRELID2, ITGA2, PDLIM5, APP, LDHA, LIMCH1, SP100, EHMT1, SPTAN1, KDM2A,
TMCC1, UBE2E2, TRPC4AP, LARGE1, NCOA6, FAM168A, POTEF, ZFAND3, LOC112694756, DST, ITCH, PARD3, DNAH14, TNIK, MIPOL1, MMP24OS, NEDD4L, NDRG1, TBL1X, SHROOM3, GOLGB1, ANKRD36C, ZC3H11A, GAPDH, STAT1,
NF1, RAB22A, DIP2B, TMSB4X, ATXN1, GPRC5A, APLP2, ATAD2, PITPNC1, SRRM2, AKAP13, ZNFX1, CYFIP1, SEPTIN11, CDK12, SYNE2, ASCC3, SAMD4A, ZNF652, BNIP3L, ZBTB20, FAM219A, UQCC1, SETD5, TMTC2

Decreased expression (100):
- RPL23 (ribosomal protein L23)
- MT2A (metallothionein 2A)
- S100A8 (S100 calcium binding protein A8)
- HSPA5 (heat shock protein family A (Hsp70) member 5)
- SERPINB4 (serpin family B member 4)
- SERPINB3 (serpin family B member 3)
- S100A9 (S100 calcium binding protein A9)
- SLC38A1 (solute carrier family 38 member 1)
- HIF1A (hypoxia inducible factor 1 subunit alpha)
- RARRES1 (retinoic acid receptor responder 1)
- S100A14 (S100 calcium binding protein A14)
- HSP90AA1 (heat shock protein 90 alpha family class A member 1)
- CYP1B1 (cytochrome P450 family 1 subfamily B member 1)
- GRB7 (growth factor receptor bound protein 7)
- NTN4 (netrin 4)
- S100P (S100 calcium binding protein P)
- RPLP1 (ribosomal protein lateral stalk subunit P1)
- GRHL1 (grainyhead like transcription factor 1)
- S100A7 (S100 calcium binding protein A7)
- FGB (fibrinogen beta chain)
- RPS27 (ribosomal protein S27)
- MIEN1 (migration and invasion enhancer 1)
- RPS29 (ribosomal protein S29)
- TPT1 (tumor protein, translationally-controlled 1)
- ZFP36L1 (ZFP36 like 1 zinc finger CCCH-type)
- S100A11 (S100 calcium binding protein A11)
- MUCL1 (mucin like 1)
- ATP1B1 (ATPase Na+/K+ transporting subunit beta 1)
- RPS12 (ribosomal protein S12)
- PLCB1 (phospholipase C beta 1)
- NT5C2 (5'-nucleotidase, cytosolic II)
- USP3 (ubiquitin specific peptidase 3)
- CFB (complement factor B)
- IER3 (immediate early response 3)
- HSPH1 (heat shock protein family H (Hsp110) member 1)
- CD44 (CD44 molecule (IN blood group))
- CD63 (CD63 molecule)
- YPEL2 (yippee like 2)
- CXCL8 (C-X-C motif chemokine ligand 8)
- MUC6 (mucin 6, oligomeric mucus/gel-forming (gene/pseudogene))
- RPL36 (ribosomal protein L36)
- RPS27A (ribosomal protein S27a)
- FXR1 (FMR1 autosomal homolog 1)
- SMIM14 (small integral membrane protein 14)
- AREG (amphiregulin)
- COX7A2 (cytochrome c oxidase subunit 7A2)
- PDIA3 (protein disulfide isomerase family A member 3)
- HLA-C (major histocompatibility complex, class I, C)
- WSB1 (WD repeat and SOCS box containing 1)
- DDX5 (DEAD-box helicase 5)
- PSMD3 (proteasome 26S subunit, non-ATPase 3)
- BHLHE40 (basic helix-loop-helix family member e40)
- LCN2 (lipocalin 2)
- RPS25 (ribosomal protein S25)
- TBCA (tubulin folding cofactor A)
- TAF1D (TATA-box binding protein associated factor, RNA polymerase I subunit D)
- RPS3 (ribosomal protein S3)
- RPS6 (ribosomal protein S6)
- TMED2 (transmembrane p24 trafficking protein 2)
- SPTSSB (serine palmitoyltransferase small subunit B)
- CALM1 (calmodulin 1)
- S100A10 (S100 calcium binding protein A10)
- NFKB1 (nuclear factor kappa B subunit 1)
- RRBP1 (ribosome binding protein 1)
- SEC22A (SEC22 homolog A, vesicle trafficking protein)
- ARL6IP1 (ARL6 interacting reticulophagy regulator 1)
- RPS24 (ribosomal protein S24)
- STS (steroid sulfatase)
- PIK3C2A (phosphatidylinositol-4-phosphate 3-kinase catalytic subunit type 2 alpha)
- TRMT112 (tRNA methyltransferase activator subunit 11-2)
- MARCKS (myristoylated alanine rich protein kinase C substrate)
- SEC61G (SEC61 translocon subunit gamma)
- PNISR (PNN interacting serine and arginine rich protein)
- RPS23 (ribosomal protein S23)
- SERF2 (small EDRK-rich factor 2)
- IFNGR1 (interferon gamma receptor 1)
- NCOA7 (nuclear receptor coactivator 7)
- THSD4 (thrombospondin type 1 domain containing 4)
- ERBB4 (erb-b2 receptor tyrosine kinase 4)
- TMC5 (transmembrane channel like 5)
- GDPD1 (glycerophosphodiester phosphodiesterase domain containing 1)
- YWHAB (tyrosine 3-monooxygenase/tryptophan 5-monooxygenase activation protein beta)
- COXFA4 (cytochrome c oxidase associated subunit FA4)
- HMGB1 (high mobility group box 1)
- ID1 (inhibitor of DNA binding 1)
- RPL17-C18orf32 (RPL17-C18orf32 readthrough)
- IRF2BP2 (interferon regulatory factor 2 binding protein 2)
- B2M (beta-2-microglobulin)
- CCND1 (cyclin D1)
- PSME2 (proteasome activator subunit 2)
- RPL28 (ribosomal protein L28)
- DCAF5 (DDB1 and CUL4 associated factor 5)
- FBXO11 (F-box protein 11)
- IFI6 (interferon alpha inducible protein 6)
- SLC9A1 (solute carrier family 9 member A1)
- COX4I1 (cytochrome c oxidase subunit 4I1)
- GNAS (GNAS complex locus)
- RPS13 (ribosomal protein S13)
- LMAN1 (lectin, mannose binding 1)
- ANKRD30A (ankyrin repeat domain 30A)
